# Cell-essential genes in HCC-56

Organism: Homo sapiens
Source: BioGRID ORCS
Library: Avana (CRISPRn, knockout, Cas9)
Format: Pool, negative selection
Genes scored: 17670
Analysis: CERES
Hit criterion: Score.2 (FDR) < 0.05
Study: Meyers RM (2017), PMID 29083409

To identify gene hits at an FDR < 0.05, ORCS estimated FDRs for the CERES Avana dataset using customized gold-standard positive and negative sets of genes. The custom positive set included genes essential in at least 90% of cell lines in both the CERES Avana dataset (PMID:29083409) and the 10 lines included in Bertomeu et al. (PMID:29038160). The custom negative set included genes essential in zero cell lines from one of the two datasets and in <=10% of the other dataset.

Hits (2093):
RAN, BUB3, TBC1D3C, SS18L2, CDC123, PSMB3, MED30, LSM2, AIRIM, GINS2, WDR82, SNRPD1, POLR2L, MYC, RPS20, YARS2, ATP6V1B2, PSMA3, POLR1C, DBR1, EEF2, CDC45, SARS1, ANKLE2, ESPL1,
MMS22L, CDCA8, EIF2S1, TXNL4A, KIF11, PSMD14, PSMD7, PSMB6, VPS25, RPL37, PSMA6, SNRNP200, SCAP, DPAGT1, MIS18A, PCNA, UTP4, CHAF1B, DNAJC17, POLR3A, NCAPG, WDR43, KPNB1, RRM2, RPL12,
NEDD1, SRSF2, SF3A1, MASTL, RPL23, LUC7L3, HNRNPK, HAUS1, CENPW, YRDC, AARS1, LRR1, TRMT112, SNRPF, RPA1, SPC24, TRNT1, POLR2J, COPS6, CCT3, SF1, PSMD6, RNPC3, RUVBL1, ATP6V0C,
CAPZB, DHX37, CDC5L, SNRPB, YARS1, CDK7, DDX49, TOP2A, PELP1, SF3B4, RPLP2, RPL19, MCM7, RPS11, PMPCA, GTF2B, NARS1, DDB1, ATP1A1, CDC27, DONSON, RBM22, CDK1, XRCC6, POLR3H,
SOD1, TBC1D3H, RPL9, CDC20, SNAPC5, CCT4, NCBP2, ATP6V1F, AFG2B, PDCD2, RACK1, MED11, PSMA1, PRC1, TAF1C, RNGTT, EIF1AD, RSL24D1, DTYMK, FARSB, INTS9, POP5, OSGEP, PDRG1, KARS1,
INTS3, RPS29, WDR77, WEE1, POLR2I, PRPF19, PAFAH1B1, MARS2, PSMB4, TXN, PUF60, MTBP, SNRPC, BRF2, PRPF8, INTS11, WDR75, ANAPC11, RPL4, RPS13, CHD4, SRSF3, PRPF31, RPL27, CLTC,
MDN1, PHF5A, NIP7, RPAIN, BIRC5, ETF1, PRPF38B, SMU1, COPB1, FAU, SYS1, CLNS1A, RPL11, ZNHIT2, MRPL21, CRCP, RPP21, CHMP2A, RAD9A, POLR2A, RFC3, TARS1, DHX8, SNRPE, GGPS1,
POLR2E, LONP1, NUP43, HSPA9, SSRP1, ARIH1, PCBP1, TSR1, RPL18, EIF5, PFDN2, GUK1, PRELID1, GINS1, MED8, DYNLRB1, SF3B5, CPSF1, ZPR1, PRMT5, BCL2L1, DCTN6, RRM1, MAK16, POLE2,
RPL10A, POLR3B, POLD3, SNAPC1, SF3B3, XAB2, NEDD8, COPG1, PSMA5, ORC6, RPS3, SUPT6H, ERH, CPSF4, XPO1, MTOR, PSMA2, POLR2B, BRIX1, WBP11, UBL5, BUD23, DHX15, SMC2, SBDS,
BUD31, EIF3CL, USP5, CDC7, TRAPPC3, PLK1, RPL3, ADSL, SRSF7, EIF4A1, MRPS11, POLE, FNTB, TPX2, RPS16, UPF1, TIMELESS, RUVBL2, TUBGCP2, COPA, TNPO3, ACTR2, CFAP298, ARL2, SNRPA1,
PSMG4, ELL, MCM2, CIAO3, PSMB2, NDUFS5, VMA22, MIS18BP1, HAUS5, SAP30BP, CIAO1, WDR18, U2AF2, PSMC5, QARS1, EIF3A, EIF3B, SAE1, ARMC7, UBTF, SDE2, PSMD3, CCT2, TAF6, TOMM22,
UTP15, RPLP0, CENPN, MTREX, ALDOA, TINF2, NUP85, CLP1, PRPF38A, EIF3E, EIF2B3, NSF, ELP5, POLR2K, RFC2, NUDT21, GPN2, PCBP2, DYNC1H1, PPWD1, MTPAP, SFPQ, MRPL16, COPB2, DDX41,
GTPBP4, RPL8, NFS1, MED1, ATP6V0B, NACA, RPA2, CCNA2, KIF18A, RBM25, URB1, RCC1, GTF2A2, ALG11, GSPT1, ELP3, CYC1, SF3B1, RBM8A, ALG2, RPL14, TRAPPC8, SNAPC2, NLE1, SF3A2,
RPS8, DHX33, H3C15, SLU7, NAA50, DCTN5, SNRPD2, GPN3, NOL10, RPAP1, TRAPPC1, TTC27, NOC3L, SLC39A7, MARS1, RABGGTB, POLR3K, RPL31, POLR1A, TUBGCP5, TONSL, LETM1, MCM5, SNW1, DHDDS,
DTL, RPN1, XRN2, WNK1, PPA1, RBM39, LSM7, THOC1, KIN, NCBP1, ECD, ANAPC2, RPL32, VCP, RPS9, SRBD1, ECT2, SBNO1, TBCB, MCM4, SLC7A6OS, RPL7A, ZNF830, CWC22, RPS17,
SENP6, NMT1, LYRM4, TCP1, RPL37A, CDAN1, RACGAP1, CDC23, SUPV3L1, SNRNP25, MRPS23, PSMD4, SNRNP27, NIFK, RBM14, RPS6, AURKB, PSMA7, THOC7, NUS1, HYOU1, CHMP6, EXOSC4, RRS1, CCT5,
POLA2, MRPL33, CTCF, NOC4L, COPS5, NUP93, GEMIN5, IARS1, SEC13, U2AF1, PSMA4, FOXD4, DDX55, MED6, ABCE1, PAK1IP1, UBE2M, NUP133, DDX56, PRIM1, ATP6V1G1, RPL7, WARS1, NCAPG2, IK,
RPS15A, SNU13, SNRPG, LTO1, DUT, WDR5, SRSF11, PFDN6, H2BC11, EEF1A1, PABPN1, NCAPD3, HSPE1, RAE1, SYF2, CIAO2B, SNRNP35, TRRAP, DNM2, POLR1F, RRP12, NRDE2, COPS3, SEC61A1, METTL16,
WDR74, HNRNPC, GPN1, BUB1B, TUBG1, SNRNP70, POLR2D, ELOB, ATP2A2, TIMM10, ZBTB11, EIF4A3, EIF3G, DAD1, SF3B2, RPS3A, MRPL53, ESS2, GINS3, TANGO6, CHEK1, PMF1, SRP14, MRPL4, INTS4,
CACTIN, INCENP, FBXO5, CEP43, PPP2CA, ATP6V1A, PTPN23, ZMAT2, SRP54, SMN2, FEN1, NELFB, ANAPC4, UTP20, HMGCS1, WDR55, RPL5, UBA2, EARS2, BCLAF1, TOP3A, KRAS, MRPS21, PSMD1, INTS5,
USP36, EIF2B2, CDC16, GRPEL1, TTI2, RPS24, BMS1, CDC6, RPL24, GPS1, IARS2, ZMAT5, NOP58, ISCU, CARS1, SPC25, FBL, NOL9, VMP1, CPSF2, BANF1, RAB6A, TMED7, CHAF1A, YJU2,
SNAPC3, CRNKL1, BRF1, IMP3, TRIAP1, GNL2, RPL27A, EIF2B1, YKT6, MAT2A, NUF2, CNIH4, MRPL15, MRPL14, MRPL10, CENPK, SATB2, PSMG3, POLR3F, UFD1, HDAC3, NUTF2, CNOT3, SNF8, COX7C,
RFT1, PFN1, DDX42, VPS41, RPS25, HSPD1, TICRR, SMC4, RAD21, NOP56, RSL1D1, SART1, PCF11, SUPT5H, PAXBP1, ACTR8, PRPF6, MRPL12, SUPT16H, ST20-MTHFS, HARS1, AHCTF1, FAM86B1, POLR2C, SON,
CDT1, POLR2G, CENATAC, NBAS, MRPL41, DBF4, CCNH, PRMT1, RPL35, PKMYT1, SASS6, PLRG1, MED17, SCD, RPS18, MRPL57, RPL23A, PDCD11, ARCN1, SPOUT1, GARS1, CFLAR, WDR3, NDC80, HEATR1,
MAD2L2, CHERP, NUDC, DDX51, RPA3, RNMT, PIK3C3, TARDBP, GINS4, PPP1R8, ACTL6A, EXOSC8, HNRNPM, DDX47, UBR4, DYNC1I2, BYSL, EIF3D, POLR1B, COPZ1, FMC1-LUC7L2, SRP72, SNIP1, CTPS1, PRPF4,
RPL17, METTL14, EIF6, SETD1A, SMARCB1, OIP5, POLR2H, ARGLU1, COG3, EFTUD2, MRPL18, TTK, SF3A3, RPP40, GBF1, PWP2, IMP4, SAP18, UTP18, NOP10, CSNK2B, TUT1, DHPS, RAD17, ATP5F1B,
KIF23, DDX24, GAPDH, MRPS35, ZNF407, TAMM41, RPS19, MRPS24, PPP1R10, DDX54, THAP1, PMPCB, KTI12, NOP14, PI4KA, CEP192, LSM8, JAZF1, ATP5ME, TRAPPC11, RMI1, CINP, ISY1, CYCS, MOCS3,
CDC40, GTF3A, CTDP1, TAF5, RPS28, ATF4, NUP205, RTTN, AFG2A, MRGBP, RPS12, PSMB1, TICAM2, NUP88, PAF1, EXOSC2, NDUFS1, HINFP, HIRA, RABGGTA, MCM6, UBA3, OR4F4, PELO, PSMG1,
DHFR, COPS4, IRS2, PSMC3, RPL26, PHB1, VMA12, AURKA, CMPK1, TRAPPC4, SEH1L, MED10, CDC37, PSMC1, RGPD6, SYMPK, EP400, ELP1, NAE1, ATP6V1E1, SMC3, GOSR2, ZNF207, UBE2I, NAPA,
PSMD11, RPL36, TYMS, CAP1, UTP3, PSMD2, SMG5, RRN3, INTS1, RPS14, MED22, VIRMA, ELP6, IPO11, DDX10, MRPL13, SMG1, PSMG2, TUBGCP4, YPEL5, MSTO1, RMP64, HYPK, CSTF1, PSMD13,
RPS23, DMAP1, TOPBP1, NMD3, NOB1, ACTR6, RPL6, MRPL43, MNAT1, CUL1, PCID2, RPP14, NCAPD2, COPS8, NAA15, TMEM258, MRPL45, GTF3C6, MRPS6, FCF1, EIF3I, THOC3, SKP2, POLR1E, NSA2,
WDR12, EXOSC6, PPP1R12A, GTF2H4, PRELID3B, WDR48, KRTAP5-7, CPSF3, GCN1, POLR2F, ABCF1, ANKRD20A2P, CDK9, NDC1, MVK, KANSL3, YY1, SNAP23, TUBGCP3, EEF1G, TBCC, RBM28, MRPL49, PSME1, MRPS5,
TPR, HSPA5, RTCB, NDUFB3, CHORDC1, RBM17, UQCRC1, POLR3D, TAF8, MRTO4, KLF5, CHCHD4, PSMD12, GET3, MRPS16, MFAP1, VPS28, UFM1, PTBP1, RAB10, MBTPS1, MRPS14, ELAC2, PSMC6, SSU72,
MYBBP1A, COPE, TOMM20, PET117, IPO9, SCFD1, MVD, NPLOC4, MCM3AP, TTC1, NOP2, COX5B, ILF3, TOMM40, GTF2E2, RBM48, NHP2, DARS1, AFG3L2, ARF4, RIC1, SNRPD3, VARS1, RBBP5, NRBP1,
SMNDC1, TMA16, LARS2, METAP2, RAD51, PRPF40A, NPAT, TGS1, KRI1, SART3, NCAPH2, NUDT4, NVL, MRPL46, EIF3H, VPS13D, NUP155, WDR1, POTEG, CDIPT, RIOK1, MRPL39, THG1L, BRD4, NHLRC2,
AKIRIN2, RARS2, KMT2D, ALG14, GRSF1, ATP5F1D, KRR1, TARS2, SFSWAP, USP7, PPIE, TFB2M, CTNNBL1, PRORP, UQCRH, WDHD1, MRPL28, NDUFB6, BOP1, TSPYL5, MRPL2, EXOSC10, ATP5PB, ILF2, PPP6C,
PDAP1, RFC5, STX18, RPP30, MRPL27, KRABD5, ISCA2, CSE1L, NDOR1, ROMO1, EIF4G1, PAM16, IPO7, NDUFA8, ACTB, GMPS, CCDC174, PARS2, ZC3H18, FNTA, FARS2, NRF1, RPN2, COX11, H2BC13,
RPL13, KCMF1, GNL3, GEMIN4, RNF14, ATL2, ATR, BORA, SGO1, ZNG1B, PPIL4, RANGAP1, RBM42, TBCA, SMARCE1, TFIP11, RRP7A, DENR, TTI1, TBL3, BANP, HAMP, NDUFB9, RPUSD4, SUGP1,
VHL, LSM3, METTL3, RTF2, CHCHD1, CXXC1, MAD2L1, EXOC5, DDOST, TAF1D, VARS2, THOC5, TWNK, CTU2, INTS7, RPS2, TUBB, NDUFAF3, RPF2, XRCC3, LRPPRC, PPP1R2, ELP2, SHQ1, EXOC3,
NUP62, STX5, MAU2, NOP16, SRRM1, COX6C, GEMIN6, UPF2, SPRTN, SRP19, TAF7, PREB, NDUFB10, CCDC86, PES1, UBC, SF3B6, PNPT1, EEF1B2, MED4, MRPS34, CENPT, RCL1, DHX9, CDCA5,
ANAPC1, EIF2B4, MRPS31, WDR70, RPL38, URM1, NXF1, MRPS18B, MRPL55, PPP1R15B, NUCLEOLIN, MRPL32, CCND2, SPCS3, BAP1, RBBP8, PLA2G10, SDHA, DHX16, EBNA1BP2, TIMM23, POLR1H, COA6, TFAM, PABPC1,
EIF4E, RIOK2, POLD1, PSMB7, RPL18A, URI1, SUMO2, GATC, EXOSC5, MED18, POP1, SPCS2, UROD, ZNF574, IPO13, CCT6A, EPRS1, HAUS3, U2SURP, CCNL1, GRWD1, ICE1, PPAT, PPP1R7, RPS27A,
PSMC2, MRPS18A, RPS5, NOP9, CFDP1, NDUFB8, UQCRFS1, BCS1L, NCAPH, TBCD, NUMA1, MRPL51, CENPA, DNAAF10, LCE1C, CDC73, NDUFA2, MMS19, KCTD10, UQCRB, TSG101, PHAX, POLG2, SRSF1, NUP107,
NFYC, SARS2, OGFR, SOX9, CCT8, ZBTB17, AQR, UPF3A, UQCRC2, NAA20, RBM19, GTF2E1, COPS2, DNM1L, NSMCE3, GTF2A1, RBBP4, MIS12, MRPL35, XPO5, TFRC, TUBGCP6, SRSF10, NOM1, INTS14,
MANF, EXOSC3, PRPF3, DPH3, NDUFV2, MTG2, EIF4G2, DDX23, PYROXD1, HARS2, ALG1, ATP5MF, HNRNPU, CKAP5, HAUS6, MRPS7, BUD13, MED28, EFL1, POT1, PTCD3, PDCD6, COG1, RPTOR, SRP9,
TRMT5, PPP4C, TERF2, RBBP6, WDR46, NCKAP1, C19orf53, FOXRED1, MRPL40, NOTCH2NLA, TMX2, RPF1, ANAPC5, FIP1L1, SDHAF2, MRPL23, PPAN, ADSS2, PPARGC1B, STRIP1, CMTR1, NDUFA11, MRPL38, UBE2L3, COX10,
UQCR10, NUP54, BARD1, ZNF236, DDX59, WTAP, CDK11A, ZC3H8, TSEN2, RICTOR, FPGS, SEM1, DOLK, RPL15, NXT1, MST1, NDUFB2, EXOSC9, ERCC2, SDHD, PPP2R3C, CEP131, RRP15, PTPA, SACM1L,
COX5A, PPIL2, DNAJC11, RBAK-RBAKDN, AARS2, MRPS27, CRLS1, MRPL36, COA7, RNPS1, WDR24, DSN1, SLC25A3, CHMP5, ORC1, PAICS, QRSL1, MEPCE, EWSR1, MRPL20, MRPS18C, LARS1, MRPL34, CDX2, ARFRP1,
AGAP6, TMED2, HNRNPL, POLD2, WDR7, MED19, CDK2, HAUS8, ATP5F1C, CENPH, HMGCR, NDUFB4, PLK4, MRPL17, NUP153, TTC4, ENO1, FDXR, CPSF6, ZNF559, MTRF1L, RPAP2, EMC3, EIF3M, PHB2,
NCOA6, SLC35B1, RAD51D, BRD8, CRKL, STARD7, AAAS, TAF2, H2AC12, CNOT9, ALG1L1P, CCNK, ZBTB35, MRPS22, HMGB1, ATP2B1, SDHB, LSG1, TIMM44, MED9, TRIT1, RPS15, PGS1, MEN1, MRPL37,
DDX20, RPL30, PWP1, GMPPB, RPS27, EIF5A, GNB1L, POLR3E, ATP6V1D, GLE1, MRPS10, NUP160, TPT1, PNN, GTF2H1, EEF2KMT, MCM3, SNUPN, USP37, MLST8, RAC1, RTRAF, TP53RK, FARSA, LSM5,
ACLY, ORC5, INS, SAMD4B, TIPIN, UBR5, PPIA, PFDN1, DDX11, RAD1, KAT8, MED26, CEBPZ, TUBB4B, SGF29, RBMXL1, PSMB5, H3C13, UTP11, DDX27, FAM25G, USF2, UBAP1, RRP1, CWF19L2,
UBA52, AAMP, ZNG1C, GTF3C5, ATP5F1E, MRPL24, ESF1, WDR25, GTF3C1, CCDC59, MRM3, URB2, PDZK1IP1, COX15, HNRNPH1, PGD, FASTKD5, H2BC4, YJU2B, PNKP, DCTN2, NDUFS2, ARPC3, GALP, CENPP,
INTS13, KRTAP5-9, MEAF6, TAF1B, PTAR1, SUPT4H1, EAF1, TLN1, TUBA1C, NDUFS3, TAF13, XRCC5, H2AC20, MPHOSPH10, NPIPA1, PPY, MTA2, HGS, NDUFC1, UBE2N, H2BC6, KAT6A, PFDN4, COX4I1, DHX36,
DDX18, LSM6, ASH2L, MED7, CSNK1A1, KAT5, SRRM2, RPS7, EIF4B, TRAIP, SNAPC4, BUB1, COX18, TRAPPC5, SKIC8, TEDC1, RPLP1, ADAT2, HEMK2, DIS3, STXBP3, ZBTB7A, BCAR1, NFYB, OSTC,
PPP1R11, SLC25A26, YAE1, USPL1, DLD, NASP, LINC03124, EIF3F, PGPEP1, SEC16A, WAC, RINT1, GGTLC2, DNAJC8, SRRT, AHCY, THAP12, BDP1, AP2M1, SMG6, ZWINT, GJA3, CENPC, SRP68, GADD45GIP1,
FGF10, 729574, CSTF3, NDUFS8, UBA5, YEATS4, CUL2, NOP53, NDUFC2, MIPEP, H2BC14, PC, DR1, PMM2, RPAP3, NUDCD3, MCMBP, CAD, UQCRQ, NAPG, VPS51, EIF1, NDUFAF8, NUP214, CDC42,
MINDY2, C1QBP, TBCE, GTF2H2C, KATNB1, IFT70A, TPI1, ACTR10, HJURP, HAPLN2, RUMY2, ZNHIT3, POLG, C3orf38, SLC25A10, LRRC37A3, STRAP, DOHH, INTS2, RTF1, CHMP7, ZNHIT6, SREBF1, SERBP1, YEATS2,
MIOS, RPSA, COQ4, NARS2, CIAPIN1, HAUS4, IFITM3, PTPMT1, USP8, CPNE7, TRA2B, ATP6V1H, IFITM2, COG4, TBP, CDK12, SEC63, LAMTOR4, VPS18, DARS2, GRB2, PYM1, TUBB8, ING3, GFM1,
COG2, ZNF816-ZNF321P, SNRNP48, RPL7L1, MAP3K2, PSMD8, CDCA3, MFN2, VPS33A, DDX39B, TFAP4, NDUFA6, SRPRA, H2AC4, CCNB1, PLEKHN1, COG7, MYO1H, SETDB1, LIAS, SNRPB2, INTS6, TADA1, INTS8, LSM12,
GAR1, TSEN54, NOL7, TMSB10, KANSL2, SIN3A, SINHCAF, ATIC, ARPC4, INTS10, MRE11, MRPS25, NUP98, MRPS9, DCLRE1B, DHODH, NAT10, PPP4R2, TSEN34, ASH1L, NUP37, VEZT, RNF20, CTR9, NSL1,
ORC3, METTL17, H2AC13, AQP7, SLC25A19, CRAMP1, RSRC2, COASY, UTP23, METAP1, GTF2F2, POLR3C, EXOSC7, ILK, ACIN1, ZNF676, OR1E2, POGZ, DCTN4, ALYREF, EXOC1, UTP25, DDX19A, CDK4, PPA2,
UBE2H, TADA3, BRPF1, NUBP1, NOS1AP, SUZ12, TSFM, NBPF3, SAMM50, RREB1, NDUFA10, ORC4, WBP1L, FBXO7, PSMC4, MRPL19, TXNL4B, STIL, EXOC8, SRF, NOL6, SURF6, REV3L, ABT1, CHMP4B,
MTERF3, TBC1D3B, PDPK1, KRTAP4-2, PKM, DAP3, ANKRD11, DNTTIP2, PNO1, MRPS30, KLC2, PSAT1, MED20, H2AX, KEAP1, STAT5A, INTS15, NUCB1, RBFA, MYBL2, MRPS28, FAM32A, ZNF468, NFRKB, TERF1,
HMGN2, RABIF, CCND1, FLII, CR1L, MOG, ATP6V1C1, CHLSN, SET, COX19, AK6, BRCA1, RPL34, NOLC1, MRPS2, OR11H1, FDPS, TUBD1, MRM2, NDUFB5, MRPL54, HSPE1-MOB4, ISG20L2, DDX21, KLHL11,
AP2S1, RPL17-C18orf32, MED21, MRPL22, EIF2S2, PRPF18, ZFC3H1, FRG2, UBE2Z, ZNF217, TELO2, RGP1, LSM10, HSD17B12, ANAPC13, CHMP3, EXOC7, SEC61G, POLRMT, STX4, ZNF638, SDAD1, RPL36AL, DIDO1, GTF3C2,
GSTT2B, OGDH, SLC9D1, HUS1, TNNT2, MRPL47, RPS19BP1, CFL1, OR2A1, NOC2L, GTF3C4, COQ2, KDM2A, BCAS2, HSF1, PAXIP1, GOLGA6A, RNF4, BOD1L1, ZNF335, SMG7, CYB5R4, PSTPIP1, USP39, ATP5F1A,
TIPRL, RCOR1, OPA1, NR2C2AP, NKAPD1, OR7A17, LIMS1, RPL41, RPRD1B, BET1, UFL1, ATP5PO, LENG8, ZNF492, ATP6V0D1, CHTF8, TAF6L, HNRNPA0, CDC26, SKA3, RPUSD3, SLC39A10, CDK13, EIF2B5, EIF3J,
DDX5, CHKA, ERCC3, LTV1, GOLGA8K, SDHC, LIN52, EED, COA5, ELOA3BP, SRCAP, ITGB7, PTCD1, VPS35, METTL1, MRPS12, GET1, RPE, SCO1, DNAJA3, PIGM, PNISR, NSUN4, TMEM184A, SOD2,
KRTAP10-9, TTF2, PCYT1A, TFDP1, TIMM22, OR2T3, MRPL50, C9orf78, RFFL, TMED8, PGAM1, FASN, CFD, MTRNR2L8, DNAJC9, LSM4, NOL12, GTF2H3, SPDL1, CUL3, LSP1, SRSF6, PFAS, CCT7, PRDM10,
BLM, MICOS10, GSDMA, VRK1, MZT1, COQ7, EFR3A, NSMCE1, TIMM9, MRPL44, MAGOH, RCC1L, CSH2, WDR33, IPO5, CRIPTO, NDUFAF1, GABPA, NAA25, HNRNPR, ZW10, PDE4DIP, BTBD9, ATRIP, SLC2A1,
WDR83OS, WBP1, AURKAIP1, GOLGA6L1, AHCYL1, HAPSTR1, BRK1, NELFA, DDX19B, ZNF254, RARS1, SSBP1, SGPP1, CAND1, PTMA, TACC3, MRPL48, GLTPD2, EMC7, BRCA2, PRKRA, ZNF692, OR1D2, RAB7A, NUP35,
BCCIP, PROCA1, RAF1, EXOC2, GLRX5, NDUFAF4, UMPS, DHX30, TSLIG3B, SKP1, HNF1A, MTERF4, CTNNB1, GLMN, H2BC15, ELOC, HOXD13, PTPN11, C8orf33, SKA1, PMVK, ADRM1, PPIL1, GFER, EPN3,
GRHL2, HEXIM1, COX17, LSM11, SRPRB, RAD51C, STON1-GTF2A1L, CENPU, RBM38, MALSU1, NDUFA9, EXOSC1, DIAPH1, SURF1, H2AC6, DIMT1, DDX46, LPA, OR4F21, LEMD2, H2BC21, LIN54, KBTBD2, TAF1A, TCOF1,
KIAA1143, UCHL5, NOL8, ACACA, COL11A2, RFC4, NAF1, CENPS, ERVW-1, PDCD5, ASF1B, OR2M3, MRPL3, CENPE, INO80B, INO80, SMARCA5, QRICH1, YTHDC1, GUCA2A, COQ5, GART, TEX10, RNF168, SNRNP40,
NPB, ATP5PF, JMJD6, TMEM240, CAMLG, RHOQ, ARGFX, RPRD2, TAF12, DPF2, SMC6, RBX1, GPR17, USP10, PTK2, NAA35, COX6A1, NIPBL, DDX1, SLC35G6, DLST, LIPT1, MAPKAP1, SPDYE2, NSRP1,
FAM133B, VCPIP1, STRN, RANBP2, ACTR3, H2BC3, NDUFAB1, ANLN, RPL28, MRPS26, MED29, CTU1, OTOP1, NPM1, ANAPC10, DPM2, HSCB, TADA2A, NEK6, SP2, FURIN, SDC1, SEC62, CNN2, DCTN3,
RPS21, HLA-C, GTPBP10, TSC22D2, TAF10, E4F1, KIF14, SOX10, CYS1, TUBE1, PPRC1, CLPS, OSBP, UAP1, GATAD2A, H2AC18, CXCL14, LENG1, WDR59, DPY19L2, TRIP6, DDN, RFK, CEP85, SAP130,
PFDN5, NUBP2, RRAGD, VPS37C, RAB18, PIGH, NDUFS7, PTRH1, POU5F1B, LRRC37B, MRPL9, UBALD1, CRACD, MAX, TMEM242, LCN8, CSDE1, CLSPN, WDR4, TEN1, ADAT3, AASDHPPT, FOXD4L6, ACHE, KNL1,
SLBP, DET1, ZNF442, OR1J1, ABHD11, H2AZ1, MRPL1, CDC42SE1, EIF3L, ZCCHC9, BAZ1B, COP1, KRT10, TCF7L2, CS, EIF2AK4, MKRN1, LAMTOR2, XRCC2, PPM1E, GLIS2, WDR73, GYS1, TEFM, POLR1G,
CENPX, OR7G3, SERINC4, PRP4K, TOX4, CTAGE9, PI4KB, BRD2, ZNF253, CHMP1A, KIF20A, TRPM7, EIF4EBP1, ELL3, GTF2H2, EXOC4, BORCS8, TNFAIP2, SLC39A5, SKIC2, WARS2, FDX1, NDUFA13, TUSC3, TRPV3,
SPTLC1, TBL1XR1, EPOP, COPS9, RBM15, FBLIM1, ACAD9, OR2T29, SLC25A22, DDX28, HSD11B1L, DRAP1, RPP38, ATP5MG, ARHGDIA, ASCL2, GEMIN7, NDUFA5, PABIR1, CD1D, CMKLR1, PSPC1, TVP23C, DGKE, ABCG1,
GOLGA6L10, ADPRHL1, SLC7A5, ADNP, CNOT2, STYXL2, PEF1, ZNF367, E2F6, HOXA7, KRTAP21-1, SHE, MYL9, HAX1, ASNS, TFAP2C, TCERG1, ZNF687, TOP1, PRRC2A, LGALS9B, WDR26, ZC3H3, CACNB3, SQLE,
PACS2, FOXM1, PTTG1, PRR5-ARHGAP8, RNF40, AATF, DDA1, KRT8, CLDN19, TMT1A, FAAP20, HSPA14, NDUFAF7, FEM1A, UBQLN4, CWC25, USE1, GPATCH1

Cells: HCC-56 (Colonic Adenocarcinoma Cell Line)
Setup: Timecourse, 21 Days
Phenotype: cell proliferation
